Organism: Homo sapiens
Source: Harmonizome dataset Carcinogenome Chemical Perturbation Carcinogenicity Signatures
Set type: small molecule perturbation
Association: gene-small molecule perturbation associations by differential expression of gene following small molecule perturbation
Measurement: gene expression by L1000 assay

Increased expression (68):
CXCL2, DNAJB2, STK10, C2CD2, SPAG4, ALDOC, PCK2, KIF5C, ITM2C, POLD4, ST6GALNAC2, SERPINE1, PNKP, NFKBIA, BACE2, ETFB, HBA1, SEC24C, CCL20, NIPSNAP1, PPARG, SDC4, ARID5B, FAH, MELK,
SMARCD2, NDUFA10, B4GAT1, CCNA1, TMED9, CXCL3, PCBD1, CDC25B, BLMH, LDLRAP1, UBA1, TOMM34, PLTP, GPKOW, NLRP4, DRAP1, HDLBP, ITGA5, HBB, CADM1, TNIP1, WDR13, PORCN, LARS1, PRAF2,
NBAS, B4GALT3, NUP43, PCCB, LOC107986346, ECH1, MTMR11, DYNLT3, TNFAIP3, RETREG3, DOCK6, VAT1, DDX10, GALE, ANXA6, CDIPT, CTDSP1, COL4A2

Decreased expression (137):
- HSPA1A (heat shock protein family A (Hsp70) member 1A)
- ENOPH1 (enolase-phosphatase 1)
- SLC5A6 (solute carrier family 5 member 6)
- DHRS7 (dehydrogenase/reductase 7)
- PCNA (proliferating cell nuclear antigen)
- NUP85 (nucleoporin 85)
- DERA (deoxyribose-phosphate aldolase)
- KIF20A (kinesin family member 20A)
- CIAPIN1 (cytokine induced apoptosis inhibitor 1)
- MRPS7 (mitochondrial ribosomal protein S7)
- KIF14 (kinesin family member 14)
- TOR1A (torsin family 1 member A)
- ZDHHC6 (zDHHC palmitoyltransferase 6)
- MRPL58 (mitochondrial ribosomal protein L58)
- SAP30BP (SAP30 binding protein)
- SUMO4 (small ubiquitin like modifier 4)
- SNRPB (small nuclear ribonucleoprotein polypeptides B and B1)
- PRR15L (proline rich 15 like)
- LLGL2 (LLGL scribble cell polarity complex component 2)
- ADRB2 (adrenoceptor beta 2)
- ATF5 (activating transcription factor 5)
- HSPA1B (heat shock protein family A (Hsp70) member 1B)
- MCM10 (minichromosome maintenance 10 replication initiation factor)
- PDSS1 (decaprenyl diphosphate synthase subunit 1)
- ARMC7 (armadillo repeat containing 7)
- TLK2 (tousled like kinase 2)
- SMCO4 (single-pass membrane protein with coiled-coil domains 4)
- ZNF124 (zinc finger protein 124)
- MKKS (MKKS centrosomal shuttling protein)
- TMEM230 (transmembrane protein 230)
- PANK2 (pantothenate kinase 2)
- FAIM (Fas apoptotic inhibitory molecule)
- SPRING1 (SREBF pathway regulator in golgi 1)
- CCDC86 (coiled-coil domain containing 86)
- NOL11 (nucleolar protein 11)
- PRPSAP1 (phosphoribosyl pyrophosphate synthetase associated protein 1)
- RRS1 (regulator of ribosome synthesis 1)
- DDX47 (DEAD-box helicase 47)
- MCMBP (minichromosome maintenance complex binding protein)
- NELL1 (neural EGFL like 1)
- RAPSN (receptor associated protein of the synapse)
- ITPA (inosine triphosphatase)
- TIGAR (TP53 induced glycolysis regulatory phosphatase)
- CENPX (centromere protein X)
- EIF5 (eukaryotic translation initiation factor 5)
- TIMM8A (translocase of inner mitochondrial membrane 8A)
- PSMD5 (proteasome 26S subunit, non-ATPase 5)
- GRHL2 (grainyhead like transcription factor 2)
- CDS2 (CDP-diacylglycerol synthase 2)
- ITGAE (integrin subunit alpha E)
- MXRA8 (matrix remodeling associated 8)
- ARHGEF26 (Rho guanine nucleotide exchange factor 26)
- NLRP2B (NLR family pyrin domain containing 2B)
- DUSP14 (dual specificity phosphatase 14)
- TOR1B (torsin family 1 member B)
- GTF2A2 (general transcription factor IIA subunit 2)
- NOP56 (NOP56 ribonucleoprotein)
- URB2 (URB2 ribosome biogenesis homolog)
- MRPL44 (mitochondrial ribosomal protein L44)
- CORO1A (coronin 1A)
- MYL11 (myosin light chain 11)
- FBXO21 (F-box protein 21)
- SNRNP40 (small nuclear ribonucleoprotein U5 subunit 40)
- ERCC6L (ERCC excision repair 6 like DNA helicase)
- TMEM94 (transmembrane protein 94)
- C1QBP (complement C1q binding protein)
- SDAD1 (SDA1 domain containing 1)
- ALOX5AP (arachidonate 5-lipoxygenase activating protein)
- MTA2 (metastasis associated 1 family member 2)
- AVPR1B (arginine vasopressin receptor 1B)
- RMI1 (RecQ mediated genome instability 1)
- FRK (fyn related Src family tyrosine kinase)
- LUZP2 (leucine zipper protein 2)
- HCRT (hypocretin neuropeptide precursor)
- THUMPD2 (THUMP domain 2 tRNA and snRNA guanosine methyltransferase)
- CHIA (chitinase acidic)
- DNAJB1 (DnaJ heat shock protein family (Hsp40) member B1)
- MCM6 (minichromosome maintenance complex component 6)
- DNAJC15 (DnaJ heat shock protein family (Hsp40) member C15)
- KCTD2 (potassium channel tetramerization domain containing 2)
- FNBP1L (formin binding protein 1 like)
- TXNL4B (thioredoxin like 4B)
- NDST4 (N-deacetylase and N-sulfotransferase 4)
- PUS7 (pseudouridine synthase 7)
- TDG (thymine DNA glycosylase)
- PEX13 (peroxisomal biogenesis factor 13)
- STEAP4 (STEAP4 metalloreductase)
- MYF5 (myogenic factor 5)
- POP7 (POP7 ribonuclease P/MRP subunit)
- ADGRG3 (adhesion G protein-coupled receptor G3)
- ADI1 (acireductone dioxygenase 1)
- NSUN3 (NOP2/Sun RNA methyltransferase 3)
- NOP2 (NOP2 nucleolar protein)
- KPNA5 (karyopherin subunit alpha 5)
- SUV39H2 (SUV39H2 histone lysine methyltransferase)
- SLC38A12 (solute carrier family 38 member 12)
- TLR1 (toll like receptor 1)
- CASKIN2 (CASK interacting protein 2)
- MUC6 (mucin 6, oligomeric mucus/gel-forming (gene/pseudogene))
- MS4A2 (membrane spanning 4-domains A2)
- FUBP3 (far upstream element binding protein 3)
- TRIAP1 (TP53 regulated inhibitor of apoptosis 1)
- ZNF195 (zinc finger protein 195)
- CRNKL1 (crooked neck pre-mRNA splicing factor 1)
- DHX35 (DEAH-box helicase 35)
- GABPA (GA binding protein transcription factor subunit alpha)
- NRSN2 (neurensin 2)
- IL21 (interleukin 21)
- PPP4R3B (protein phosphatase 4 regulatory subunit 3B)
- MTNAP1 (mitochondrial nucleoid associated protein 1)
- FN3KRP (fructosamine 3 kinase related protein)
- ZFY (zinc finger protein Y-linked)
- MYNN (myoneurin)
- CHRNA1 (cholinergic receptor nicotinic alpha 1 subunit)
- FEV (FEV transcription factor, ETS family member)
- PRSS53 (serine protease 53)
- PCDHGA1 (protocadherin gamma subfamily A, 1)
- TXNDC9 (thioredoxin domain containing 9)
- SPPL2A (signal peptide peptidase like 2A)
- AIG1 (androgen induced 1)
- PCDHGA3 (protocadherin gamma subfamily A, 3)
- G3BP1 (G3BP stress granule assembly factor 1)
- RBMS3 (RNA binding motif single stranded interacting protein 3)
- GRB2 (growth factor receptor bound protein 2)
- AGPAT5 (1-acylglycerol-3-phosphate O-acyltransferase 5)
- CCKBR (cholecystokinin B receptor)
- BRF2 (BRF2 general transcription factor IIIB subunit)
- MYF6 (myogenic factor 6)
- SEPHS1 (selenophosphate synthetase 1)
- CHRNA6 (cholinergic receptor nicotinic alpha 6 subunit)
- ZNF35 (zinc finger protein 35)
- ELAC2 (elaC ribonuclease Z 2)
- SMIM10L1 (small integral membrane protein 10 like 1)
- CST4 (cystatin S)
- PLPBP (pyridoxal phosphate binding protein)
- UTP18 (UTP18 small subunit processome component)
- PNO1 (partner of NOB1 homolog)

Set: CRCGN015_MCF10A.TP53.M_24H:I07
phenformin 100.46 um perturbation at 24 h in MCF10A.TP53.M (Carcinogenome)
